Organism: Homo sapiens
Source: Enrichr library RNAseq Automatic GEO Signatures Human
Set type: genes differentially expressed between conditions of a GEO RNA-seq study

Up-regulated or higher (250):
ABCC6 ABCG1 ABHD4 ABHD5 AC125232.1 AC129492.1 AL513523.1 AL513523.2 ALDH1A1 ALOX5AP AMACR ANO10 AOC2 AOC3 AP000347.4 ARG1 ARHGEF10L ARHGEF40 ARMC7 ATG4B ATP6V0A1 AUP1 B9D2 BAIAP2 BBC3
BBLN BCKDHA BTBD2 C1QB C3orf62 CA4 CABIN1 CACNA2D3 CALML4 CCL3L3 CCN3 CCT6A3P CD1D CD300C CD33 CD93 CDIP1 CEP19 CERS2 CES1 CFAP45 CFP CHP1 CHST7 CLDN9
CLEC3B CLIC3 CLMN CLN6 CMTM2 CPM CPPED1 CPTP CRACDL CRTAP CSTA CTA-963H5.5 CTD-2369P2.12 CTDP1 CTNND1 CYP27A1 DAPK2 DCAF15 DCTN3 DDIT3 DHRS4 DNAJB12 DRC12 DUSP23 DVL3
EEPD1 EIF4EBP1 ENKD1 EPHB4 ERMAP EVA1B EZH1 FAM219A FAM234A FBXO42 FBXO46 FHDC1 FKRP FLT3 FXYD6 GAA GAB3 GABARAPL1 GBA2 GLIPR1 GNPTG GPATCH3 GPR108 GPR162 GPX3
GUSB H2BC4 HERPUD1 HS1BP3 IDS IER3 IKBIP IL18 ING4 IRS2 ISYNA1 ITGA5 JDP2 KAT8 KCNE1 KCNMB1 KCTD21 KIR2DL3 KIZ KLC4 KLF16 KLHDC3 KLHDC8B KLHL21 KRT23
KRT8P12 LAMTOR1 LCAT LETM2 LMTK1 LOXL3 LPCAT1 LRP3 LRRC32 LTB4R MANSC1 MAP1LC3A MAPRE3 MARK4 MARVELD1 MED26 MGAT4B MGST2 MID1IP1 MIEN1 MPZL1 MSRB2 MT-ND1 MT-ND3 MTHFS
MUL1 MYADM MYO7A NAGS NECAB2 NEU1 NINJ1 NXF1 ORAI3 OSER1 PAFAH1B2 PANX2 PCGF1 PHETA2 PLA2G6 PLD3 PLPPR2 PRKAB1 PTP4A3 RAB35 RAB36 RAB40C RBM22 RBM4 RBP7
RCN3 RGL3 RHOB RNASE6 RNF166 RNPEP RP11-159D12.5 RP11-162P23.2 RP11-2C24.9 RP11-434D12.1 RP11-456P18.2 RP11-544M22.13 RP4-583P15.15 RPGRIP1 RPN1 RTN1 SAP25 SCAP SDC2 SERINC2 SIAE SIGLEC7 SIRT2 SLC2A9 SLC45A4
SLC66A1 SLC67A1 SMARCD3 SMDT1 SNAI3 SNHG28 SP2 SPATA2 SPINT1 ST20 STARD10 STK32C SYTL3 TAX1BP3 TBC1D2 TBC1D25 TEPSIN TGM3 THBD THNSL2 TIGD3 TMCC3 TMEM115 TMEM184B TMEM81
TMEM88 TMEM91 TMX4 TOR2A TP53INP2 TPPP3 TPST1 TRBV4-1 TREM1 TRPM4 TSPEAR TST UBALD1 UBTD1 VAMP2 VSIG4 WBP1 YIF1B YIPF3 ZDHHC1 ZFAND2B ZFPL1 ZKSCAN4 ZNF385A ZNF768

Down-regulated or lower (250):
ASNSD1, BIRC3, DNAAF2, PIGK, POLH, AEBP2, SENP1, GNE, TMEM231, NEFL, ATAD1, GFPT1, SDHAF4, TTBK2, DNM1P46, STX17, RPS6KA2, RP11-22B23.1, NXPE3, ARL17A, BARD1, GPLD1, DHODH, COG5, ZNF550,
PCGF6, ACVR2B, SUPT3H, RBL1, MIPEP, CR2, ZNF815P, TRIM35, SS18, LRATD2, RLIM, DEFA1, MYRF, FKTN, STRBP, SCO1, CCDC25, ZNF507, AMMECR1, ZBTB24, TIMM23B, AIDA, LLPH, TULP4, RAB30,
SELENOI, UST, WWP1, PARP11, PRXL2A, EXOG, SRPK3, DENND4C, RXYLT1, SIMC1, CELSR1, BPNT1, MLLT10, FLT4, MPHOSPH10, RNF207, TRAF3, SRGAP3, MTMR1, RAB3IP, EBAG9, SCN8A, TRNAU1AP, CPLANE1, TAF1B,
PER3, SERF1A, NEB, GSTM4, ID3, CNR2, U47924.6, MAPT, SMG1P2, CCDC141, ETAA1, RPIA, PWP2, STXBP4, HILPDA, RETREG1, FGF11, DNAJC14, ATG10, TBC1D8B, GLB1L3, EPHX2, GOLGA8R, KRABD3, PYURF,
MCM9, DNM1P47, SLC18B1, BYSL, KRABD2, ZNF490, ZDHHC11B, RAD1, TPD52, FBXO21, MDN1, SFMBT1, AC013461.1, TMEM106B, LYRM7, AC093838.4, IGSF9B, COMMD3-BMI1, KCNAB3, DIP2C, DGCR6, RNGTT, NSUN4, CFAP157, KRT1,
SFXN1, TMEM263, PEDS1-UBE2V1, SMG1P3, TRIM37, SUSD4, NOM1, PHC1, ACTR8, INSIG2, COL19A1, CEP85, PNO1, MFHAS1, RP11-43F13.1, RRAGB, POLR3E, TMEM126B, SMYD4, CNTNAP2, NEDD4, GUCY1B1, ZRANB3, DSTNP1, SFMBT2,
EPB41L5, HAPLN3, HACL1, SLC26A2, YBX1, KIAA0586, TUBE1, EEF2K, FLACC1, HAUS3, AC004980.7, RPL9P8, PSMG4, DTX1, SOCS5, NLGN2, MSH5-SAPCD1, ETFDH, FCRL1, NEK1, PFN2, ZNF420, WRN, TRMT10C, PIK3C2B,
DARS1, ZNF713, ASB3, OLFM4, CDK3, TYW1, QRSL1, RTTN, RP11-438J1.1, TTC21B, RP11-577H5.5, ZC3H12B, MAP7D3, ICA1L, TBC1D24, GUSBP2, C2orf69, WDR5B, RHOH, KIF5C, MIMS1, ZNF365, HDIP1, ARHGAP5, SLC60A2,
CAPN5, NIPAL3, CA13, ADARB1, RNF144A, ABCC4, CCNG1, RAB3IL1, PCDH9, CEP76, RP11-572P18.1, LNX2, ZNF621, OTULIN, ALG9, CTIF, STX1A, LRRC8B, MAP4K5, USP46, DNAAF10, DHX36, NBPF3, TMED8, IMPA1,
ZC3H7B, TBCCD1, HIVEP1, SERHL2, ZBTB8A, EIF2AK3, TMEM209, MRTFB, RGPD8, RIMKLB, LMBR1, E2F3P1, GTPBP3, ANKRD37, TIMM21, LRIG1, USP42, NMT2, PARGP1, MSANTD4, PHLPP2, ZNF81, HLA-DRB4, MRPS31P5, NEIL2

Gene set: Differential Obese Compared Non-Obese GSE148892 1
Study: GSE148892
